Voriconazole_NCI-H2030
Homo sapiens, Harmonizome dataset Tahoe Therapeutics Tahoe 100M Perturbation Atlas

Voriconazole perturbation in NCI-H2030 cell line (Tahoe Therapeutics)

Set type: drug perturbation
Association: gene-drug perturbation associations by differential expression of gene following drug perturbation
Measurement: gene expression by RNA-seq

Increased expression (100):
GRAMD1B PM20D1 IGF2 FGB ERO1A SLC2A3 PPP3CA TXNRD1 RPS4Y1 ITGB1 EEF2 PDE4D FTH1 ZNF292 TPM3 PTP4A1 ERRFI1 MCL1 RTN4 ASPH CALR POTEF HNRNPA2B1 NAMPT HSP90B1
FAM168A WDR43 AP2B1 MKLN1 HSPA5 FXR1 YBX3 STAT3 TOP2A HNRNPU CCNL1 SF3B2 RBM39 KMT2E YME1L1 CTNNB1 DOCK4 PPP2R2A HNRNPA1 YWHAE APP HSP90AB1 GPRC5A PSMD14 PAWR
PLS3 HYOU1 DGKD HNRNPC PCBP2 YBX1 NPM1 THBS1 MARCHF6 AHR CSDE1 HSP90AA1 NUP58 ZFAND3 NFKBIA PITPNC1 SPTBN1 SPAG9 KHDC4 MATR3 ANXA5 QKI FGD6 SYNCRIP DDIT4
ANXA1 NOP58 BCLAF1 ITGB5 KIF5B BASP1 PKM PDE10A CANX FNDC3B IL6 JAK1 IST1 CYRIB P4HB NFAT5 FGG MORF4L1 PRPF40A ADAM9 DHX15 KTN1 ADAM17 PAFAH1B2 TMED10

Decreased expression (100):
GAPDH, MT2A, VIM, IER3, RPL23, ACTG1, RPS8, RPL19, EIF1, TPT1, COXFA4L3, S100A10, TMSB10, TM4SF1, RPLP1, RPL31, RPS15, LGALS1, RPL11, RPL35A, RPS6, GBE1, RPL26, AHNAK, ANKRD12,
S100A9, ASTN2, RPS17, RPS25, CYP1B1, RPS27A, RPL34, HLA-B, RPS16, MAPK8, RPS19, PCNX4, RPS11, RPS29, S100A6, CXCL8, RPS24, RPL38, RPL9, RPS23, CALM1, RPS5, ZSWIM6, VPS13B, USP34,
AP3B1, PPIB, RPS20, UBB, TMEM131, RPS13, PRDX1, RPS27, UBASH3B, LOC112694756, SAMD4A, BPTF, RPL12, RASSF8, RASAL2, RPL28, RPL36A, BIRC6, COX4I1, ZCCHC7, RPLP2, UBC, PSMA7, KYNU, RALGAPA1,
RPL36, NF1, RPL8, CDK13, CUX1, INTS6, EIF4G3, HMGA1, SLC5A3, ZFY, RPL30, DLG1, RACK1, UBA52, GOLGB1, TTC3, MYL12A, RPL35, RPS14, RPL37, ARPC2, VDAC1, SH3KBP1, RPS21, GNAS
